Set: TAAR8 knockdown 96h PC3
Species: Homo sapiens
Database: Enrichr library L1000 Kinase and GPCR Perturbations
Set type: genes differentially expressed after knockdown, knockout, mutation or overexpression of the named gene
Resource: https://clue.io/

Up-regulated or higher (300):
DLG2 PDGFA LENEP HYAL1 RRN3P1 HTR4 TNNI2 ARID5B CAMK1G L3MBTL1 ASF1A PAQR4 RPS27A FNBP1L CYB5R3 MIP MTMR8 LGALS3BP ADTRP ARHGDIG SRPK2 MSRB1 H4C7 TBP SLC6A7
ZNF280B OAS1 MC3R PLAG1 MAMLD1 SIPA1L1 PRIM2 BAZ1B ZSCAN5A ATP6V1C1 PRO2964 TBC1D2B ADAM29 SLC30A9 CDON FAM215A DAG1 TGM2 DEFB1 PSMA6 BAZ2A EIF4G3 DPM3 ANKH COQ8B
NOD1 CTAGE11P RAB40C SYNRG MCF2L DNAAF2 ZNF155 LOC100129648 RPLP2 TRAPPC12 ALDH1L1 GBX1 QPRT MINDY1 NOCT PHAF1 SRGAP3 SP110 PTPRR CTRL PCK2 LARP4B POLR3B BRAF ACO2
PDCL PTPRA BMP3 WDR48 FOXO3 RYR2 NSD1 CCDC51 COX10 SPTBN2 BMP10 DNAJC1 ACOX1 CCKAR ZSCAN18 TLE3 ACAT2 MYT1 NDUFA13 TACR1 PGM1 RAD52 SMYD2 TMEM165 SV2B
TMEM80 KPNA2 PPP1R12A KCNC1 SMC3 LZTS1 ZNF549 PLA2R1 ESRRG ANGEL1 CATSPERB FDFT1 COL4A3 NECAB3 WIPF2 UBQLN4 NEUROD2 CNGA1 CHRNA1 RBP3 PPIL2 MTREX CNOT4 SPDEF SLCO5A1
CYSLTR1 MTPAP ZDHHC14 CBLB DDR1 ELOVL5 DNAJC13 CASS4 CEACAM1 MFN1 SRPK3 SLC22A11 IFNW1 MPIG6B SLC7A4 TNKS2 ACKR2 MFSD6 CDS1 SIRPA RTF2 TNPO2 KIR3DS1 EML3 HES2
PHGDH BTNL2 GNL2 RPS2 CPA4 GPRC5D RPL4 CAMKV EMX1 THRB CNNM2 MVP FAF2 DAGLA SKA1 ST6GALNAC4 TAL1 STN1 IL25 SPCS1 HOXB9 NHLH2 WWC1 SKIC3 APOL6
FST SETD6 LRRC42 CC2D2B ASIC3 TUB MAPK9 NPIPB3 H2BC7 ACOT8 USP22 GPNMB CASP2 AAK1 ZBED4 COL16A1 LGMN IP6K2 JPH2 RGR HESX1 MC5R POLR2J2 CTAGE9 TBX2
SMO IER2 EPB41L4A-DT CNOT6 OR10H3 HAUS5 ADAR ROCK2 TIMM10 CBX2 LOC100505650 TRIM27 RFX1 ID3 GSTCD TP53I11 FASTK NPAS2 PDCD6 LOC729164 GLOD4 PLEKHB1 MORF4L1 HSBP1 ACTG1
SPP1 CREBZF EIF3L TBC1D8B DUSP11 OR7E19P NDUFB5 CELA2A ALX4 TRAP1 PIN4 SSTR3 DUSP21 ADAMTSL2 MRPS31 OR10C1 TK2 PARP3 SPINT3 LOC145678 SYT12 WAPL EYA3 GPER1 RALGAPA1
NTRK2 ZNF749 STAM2 SFRP5 TCF20 BCAS4 ARHGEF38 SPTBN1 CETN1 ARFGEF1 DYRK3 PTK2B YLPM1 WIZ ZNF440 CASP10 JPT2 NDST1 PEX11A CYBC1 TPSG1 TRIM52 DNAH3 P4HB SCAND2P
PDE4C MLXIP YPEL1 UBE2D2 PDE1C TNRC6B RRN3 FOXD3 HLA-A ULBP1 CHRND INCENP KCNK12 NDUFA10 LINC00115 CCDC40 PDE7B INPPL1 CIAO3 DDIT4 PNO1 PCDHGA8 FAM120C SPINT1 PCDHGA10

Down-regulated or lower (300):
P2RX3, EPX, RECQL, RPS12, NT5DC3, STEEP1, CC2D1A, CYFIP1, MRPS2, CALB1, OR1A1, OR12D2, TROAP, UBE3A, RPSA, ZNF507, PVT1, VPS33A, SHQ1, USP19, PHKG2, PRDM5, P2RY10, RUFY3, TIMM13,
GTF2E2, TBC1D10B, SULT1C2, TPI1, GSTZ1, CNOT2, SLC35B1, RPS6KA6, H3C12, MYBBP1A, KLHL22, COQ8A, GMDS, MTF2, CCT8, ZNF324B, PAK2, GK3, PPIP5K2, ITGB7, PPP1R12B, SYP, PBOV1, NR2E3, THAP3,
RASA3, CD180, CENPM, RPS3, ICAM1, ZNF446, ANKLE2, MSC, LTBP4, ANKRA2, H4C1, H1-1, RPS19, ETV3, LRP10, NPAS3, TGFB1, TMEM156, TTTY2, BAD, CRADD, ENOPH1, GRM7, TLK2, EXTL3,
MTOR, CD320, ZNF646, CPN2, PDE6C, TRGV5, FBXL8, CRACDL, FDPS, MBIP, RAD21L1, ATP6V0A2, BTF3P11, ARPP19, SH3YL1, NOP56, SEC13, ROBO4, GPR135, KCNH6, CLCA3P, SLC75A1, SETD2, TAF5, GZMA,
ALKBH4, BRSK2, SGF29, ORMDL2, RBM19, GADD45GIP1, RBM4, MECR, CYSLTR2, NUP85, FYCO1, WNT8B, PYHIN1, ONECUT1, MBD5, RHEB, FETUB, IFNA10, IGFBP4, ZNF639, PIN1, ALDH9A1, RPLP0, OCLM, PCDHGA11,
ZFP2, GSG1, INSRR, ZFTRAF1, SARDH, GNGT1, SLC12A9, RIF1, MLST8, ZIC4, MAPK13, SMC4, ANXA2P1, ADAM22, GPR85, RREB1, DBR1, NUP54, NME3, EXOSC1, ZNF14, ALDH1A2, DLX4, RPS28, RFC2,
FOXJ2, ITFG2, PBX2, STAMBPL1, ECD, DVL3, DAD1, MRPS14, HPS1, DENND2A, NDUFAF5, USP9X, LHX5, MDFI, WDR18, MGC2889, PPP1R3A, SEM1, CIITA, AIPL1, ARSD, AMDHD2, FAM174C, RPUSD2, TAF6L,
ATP1B4, DTWD1, XPO4, H2AC15, UTY, CYB561D2, TBL2, PFDN1, C13ORF41, TBXA2R, ARMC8, SNRPB, HPRT1, PAX2, SLC35A3, LINC00837, SLC18A1, RAB4A, SLC25A30, ZNF157, BPESC1, ATOSB, ADGRD2, RAB40A, MMP14,
IHH, BTBD8, HUWE1, H4C6, RPL39L, TAS2R13, ATP8B2, URB2, LOC100127886, SLC35A2, TASL, MRPL46, MRPS16, ITGAE, SDHB, SERPINI2, CDH17, SPACA1, DNMT1, RFC1, TNP2, ETNK1, NOL6, CA6, RPF1,
NELFA, HCG4B, USP8, FAAH, C12orf43, TMEM209, MED28, LRP5, OR7E24, IFNA5, CCL11, NECAP1, PRKCB, CDK7, RND1, AMOT, WASHC5, KIF20A, PCIF1, MBNL1, MED14, CRX, ZBP1, ATAD2B, ZNF415,
ZNF688, ELAVL2, FUBP1, UPF3A, THADA, SOX30, PHKA1, LINC00474, RPS27, PARVB, RNASEH2B, EPN2, TAS2R7, PSMD9, PPM1G, OR2J2, ECSIT, THOP1, BCL2L11, FUZ, STK16, ANKRD40, SBNO1, REX1BD, RPL21,
ERCC1, SYCP1, IRF2BP1, HCG26, TSPAN4, FZR1, TRAM2, REXO4, SLC67A2, PSMD2, TIMELESS, SLC39A1, RRP12, HTR7P1, CCHCR1, BTK, MAPK11, GORASP1, MRTO4, NRSN2, WAC, GARNL3, SRPRA, DNM2, NDUFAF4
